CPC020 MCF7 24H-BRD-K41775742-10.0
Homo sapiens, Enrichr library LINCS L1000 Chem Pert

Set type: genes differentially expressed after treatment with a drug or compound
Resource: https://clue.io/

Up-regulated or higher (30):
NALF2, CEP85, DICER1, ATP5MJ, IL22RA1, SNCA, GYS1, GHR, CCDC144A, AFF1, GTPBP8, PIN1, RELB, ADCY9, PLS1, FAM50A, AKAP13, ADH5, DNAH6, USP14, NR3C1, TMEM109, HOXB8, DPT, UGDH,
KLHL27, CMAS, ZNF148, MTCL1, CCDC15

Down-regulated or lower (10):
- C6orf62 (chromosome 6 open reading frame 62)
- CHRNA5 (cholinergic receptor nicotinic alpha 5 subunit)
- CLINT1 (clathrin interactor 1)
- CTBP2 (C-terminal binding protein 2)
- LOC100508797
- NRG1 (neuregulin 1)
- SERPINA6 (serpin family A member 6)
- SESN1 (sestrin 1)
- TMEM161A (transmembrane protein 161A)
- ZNF862 (zinc finger protein 862)
